Organism: Homo sapiens
Source: CM4AI KOLF21J CRISPRi Gene Perturbation Atlas, Harmonizome

Up-regulated genes (288):
ACO2, ADAM20, ADRB1, AIRE, AKR1C1, AMN, ANXA8, AQP2, ARG1, ARHGEF37, ARMH1, ARMH2, ASS1, ATG16L1, ATP1B1, ATP2B3, BMPR1A, BMX, BRI3, C10orf105, C11orf87, C1QTNF9, C8orf90, CAGE1, CARD9,
CATSPER1, CAVIN2, CCDC112, CCDC42, CCNI2, CD163, CD209, CD320, CD5, CD79A, CDC5L, CDIN1, CEACAM1, CEACAM6, CELA3A, CEP112, CFAP47, CFB, CHRNA6, CIDEA, CIMIP2A, CIST1, CLEC20A, CLEC3A, CLPSL1,
CNPY2, CREB3L3, CRYGA, CX3CR1, CXCR4, CYP11A1, CYP26A1, CYP4A22, DDN, DDT, DLL3, DMKN, DNAH17, DNAJC25, DPPA3, DYNC2I1, EIF4E1B, EIF4H, ELOA2, ELP3, ESYT2, FAM53B, FBLIM1, FBXL22, FBXO47,
FGF10, FGF9, FGR, FIGLA, FMNL2, FMOD, FOXG1, FOXI2, FOXL1, FSCN2, FTH1, FXR1, FXYD5, GJA5, GLYATL1B, GMNC, GP2, GPC5, GREM1, GSTT4, GTF2H5, GYS2, H3C13, HAO1, HCN2,
HES2, HES7, HLA-DMB, HP, HPGD, HPGDS, IFNK, IRX1, ISL2, ISLR2, ITGB7, ITPRID1, IZUMO4, KCNE2, KCNK3, KLHDC1, KLHL33, KRTAP13-4, LAPTM5, LARP7, LDHB, LGALS2, LHX2, LRP3, LRRC43,
LRRC71, MAL2, MARCOL, MBLAC2, MCPH1, MEF2B, MINAR2, MPIG6B, MRPL4, MRPL46, MS4A6E, MUC15, MYH15, MYO1F, NCAPH2, NDRG1, NECAB2, NFATC1, NLRP5, NLRP7, NPFF, NPY2R, NR0B1, NR1I3, OIP5,
OLAH, OOEP, OPRM1, OPTC, OR5A2, P2RY2, P2RY8, PABPC1L2B, PAX3, PCDHB6, PCDHGB2, PCDHGB4, PDE9A, PDLIM1, PDYN, PHGR1, PI16, PIAS2, PKD1L1, PLAAT3, PLEKHB2, PLVAP, PNMA8B, PPP1R2, PRB1,
PRDM10, PRDX2, PRND, PRODH2, PRR22, PRR4, PSKH2, PTBP3, PTH2, PTP4A1, PTPRC, PXT1, QTRT1, RAB12, RAB20, RAP1B, RASIP1, RBM4B, RETSAT, REV3L, RHCG, RNF14, RPL10, RPL12, RPL13,
RPL13A, RPL24, RPL29, RPL31, RPL37A, RPL9, RPLP0, RPLP1, RPS8, RSL24D1, RSPO1, RUSF1, RWDD4, SAMD7, SART1, SEC23A, SEPTIN8, SERPINC1, SERTM2, SH2D6, SIGLEC5, SLC19A3, SLC22A17, SLC22A25, SLC25A45,
SLC26A9, SLC2A7, SLC32A1, SLC39A12, SLC51B, SLC52A1, SLC7A11, SOST, SPAM1, SPATA22, SPATA31H1, SPDEF, SPDYE8, SPEGNB, SRRM2, SSBP4, STX3, SUSD2, SVBP, TBC1D28, TBPL2, TBX10, TCIM, TCP11, TEX26,
TEX35, TEX36, TFEC, THAP1, THRSP, THSD8, THYN1, TM7SF2, TMC2, TMCC1, TMEM132C, TMEM132D, TMEM31, TMEM40, TNFRSF19, TPRX1, TPSD1, TPX2, TRIML1, TTC9, TYSND1, UQCR11, USP1, VCX3A, VEPH1,
VMO1, VN1R1, VSX1, VTN, WNT10B, XCL1, XRN2, ZCRB1, ZNF436, ZNF616, ZNF662, ZNF835, ZNG1E

Silenced gene: MRPS2
